Gene set: CPC002 HCC515 6H-iodophenpropit dihydrobromide-10.0
Species: Homo sapiens
Database: Enrichr library LINCS L1000 Chem Pert
Set type: genes differentially expressed after treatment with a drug or compound
Resource: https://clue.io/

Up-regulated or higher (53):
- FBLN2 (fibulin 2)
- IFNA2 (interferon alpha 2)
- ELOC (elongin C)
- PTPN21 (protein tyrosine phosphatase non-receptor type 21)
- IMPG1 (interphotoreceptor matrix proteoglycan 1)
- B4GALT1 (beta-1,4-galactosyltransferase 1)
- ALDH1A2 (aldehyde dehydrogenase 1 family member A2)
- ANXA11 (annexin A11)
- NUDT21 (nudix hydrolase 21)
- ZC3H7B (zinc finger CCCH-type containing 7B)
- BHMT2 (betaine--homocysteine S-methyltransferase 2)
- GUF1 (GTP binding elongation factor GUF1)
- IGF2R (insulin like growth factor 2 receptor)
- PREPL (prolyl endopeptidase like)
- GORASP2 (golgi reassembly stacking protein 2)
- YRDC (yrdC N6-threonylcarbamoyltransferase domain containing)
- ERG (ETS transcription factor ERG)
- GFAP (glial fibrillary acidic protein)
- AP2S1 (adaptor related protein complex 2 subunit sigma 1)
- ITGB4 (integrin subunit beta 4)
- XIST (X inactive specific transcript)
- GNAI3 (G protein subunit alpha i3)
- ALG12 (ALG12 alpha-1,6-mannosyltransferase)
- ZKSCAN5 (zinc finger with KRAB and SCAN domains 5)
- ATRX (ATRX chromatin remodeler)
- CCZ1 (CCZ1 vacuolar protein trafficking and biogenesis associated)
- HCG4B (HLA complex group 4B)
- NRG1 (neuregulin 1)
- DEXI (Dexi homolog)
- ATP6V0A2 (ATPase H+ transporting V0 subunit a2)
- L1CAM (L1 cell adhesion molecule)
- ARHGAP25 (Rho GTPase activating protein 25)
- MYOZ1 (myozenin 1)
- KRT31 (keratin 31)
- BBIP1 (BBSome interacting protein 1)
- GAP43 (growth associated protein 43)
- MTMR7 (myotubularin related protein 7)
- ERAL1 (Era like 12S mitochondrial rRNA chaperone 1)
- DRAM1 (DNA damage regulated autophagy modulator 1)
- AKAP13 (A-kinase anchoring protein 13)
- DDX19A (DEAD-box helicase 19A)
- PRNP (prion protein (Kanno blood group))
- HBS1L (HBS1 like translational GTPase)
- NOP14-AS1 (NOP14 antisense RNA 1)
- CFAP298 (cilia and flagella associated protein 298)
- CREB3L1 (cAMP responsive element binding protein 3 like 1)
- CCT8L2 (chaperonin containing TCP1 subunit 8 like 2)
- MOCS2 (molybdenum cofactor synthesis 2)
- CNTLN (centlein)
- EID1 (EP300 interacting inhibitor of differentiation 1)
- IGFALS (insulin like growth factor binding protein acid labile subunit)
- CEP135 (centrosomal protein 135)
- DCTN5 (dynactin subunit 5)

Down-regulated or lower (46):
ADSL ALDOA ALPK1 ANKRA2 ARFGAP1 ASCC3 C3 CDH3 CDHR1 CLEC1B COL4A3 DAG1 DHDDS DICER1 FASTKD5 FBP2 HLA-DRA JADE2 KXD1 MMP2 PAFAH1B3 RAC2 RFC2 RNF19B RPA2
SKIC2 SLC19A4P SPEN TARBP1 TERF2IP TRIB1 ZNF33B ZNF783 ZNF79 ZNF839 ZNF84 ZNF93 ZNHIT2 ZNHIT3 ZNHIT6 ZP2 ZPBP ZSCAN12 ZSCAN16 ZYX ZZEF1
